Organism: Homo sapiens
Source: Harmonizome dataset NIBR DRUG-seq U2OS MoA Box Gene Expression Profiles
Set type: drug perturbation
Association: gene-drug perturbation associations by differential expression of gene following drug perturbation
Measurement: gene expression by RNA-seq

Increased expression (3):
- RPL31 (ribosomal protein L31)
- APRT (adenine phosphoribosyltransferase)
- MORF4L2 (mortality factor 4 like 2)

Decreased expression (1):
- GPANK1 (G-patch domain and ankyrin repeats 1)

Set: AA-43-TW35_0.01uM
Dose=0.01uM, 5-Methylurapidil, alpha1A-Adrenoceptor Antagonists targeting ADRA1B (Novartis, 5640)
Link: https://pubchem.ncbi.nlm.nih.gov/compound/5640
